LJP008 PC3 24H-CX-5461-10
Homo sapiens, Enrichr library LINCS L1000 Chem Pert

Set type: genes differentially expressed after treatment with a drug or compound
Resource: https://clue.io/

Up-regulated or higher (22):
EBP CDKN1C TLR4 MAFB EIF2S3 H2BC12 CKB AGTR1 TSPAN13 GULP1 SPINT2 IFI30 OAT COCH IRS2 HERPUD1 PRKCB PRSS2 CFD EXOSC4 LYN FOLR1

Down-regulated or lower (34):
- BHLHE41 (basic helix-loop-helix family member e41)
- KIF14 (kinesin family member 14)
- FASTKD3 (FASTK mitochondrial RNA regulator 3)
- SERPINE2 (serpin family E member 2)
- CA2 (carbonic anhydrase 2)
- PPP1R3C (protein phosphatase 1 regulatory subunit 3C)
- HMGCS2 (3-hydroxy-3-methylglutaryl-CoA synthase 2)
- SPINK1 (serine peptidase inhibitor Kazal type 1)
- IPO13 (importin 13)
- FST (follistatin)
- HOXB2 (homeobox B2)
- RPS4Y1 (ribosomal protein S4 Y-linked 1)
- NIBAN1 (niban apoptosis regulator 1)
- KRT17 (keratin 17)
- TM9SF3 (transmembrane 9 superfamily member 3)
- NQO1 (NAD(P)H quinone dehydrogenase 1)
- PMM2 (phosphomannomutase 2)
- TENT4A (terminal nucleotidyltransferase 4A)
- CALM3 (calmodulin 3)
- COL3A1 (collagen type III alpha 1 chain)
- RGCC (regulator of cell cycle)
- MKNK1 (MAPK interacting serine/threonine kinase 1)
- NR2F1 (nuclear receptor subfamily 2 group F member 1)
- ZNF395 (zinc finger protein 395)
- TIMP3 (TIMP metallopeptidase inhibitor 3)
- CPE (carboxypeptidase E)
- HOPX (HOP homeobox)
- SPRY1 (sprouty RTK signaling antagonist 1)
- JCHAIN (joining chain of multimeric IgA and IgM)
- CAV2 (caveolin 2)
- COL8A2 (collagen type VIII alpha 2 chain)
- ADI1 (acireductone dioxygenase 1)
- SHB (SH2 domain containing adaptor protein B)
- SEMA3C (semaphorin 3C)
